# Entecavir (monohydrate)_hTERT-HPNE

Organism: Homo sapiens
Source: Harmonizome dataset Tahoe Therapeutics Tahoe 100M Perturbation Atlas
Set type: drug perturbation
Association: gene-drug perturbation associations by differential expression of gene following drug perturbation
Measurement: gene expression by RNA-seq

Entecavir (monohydrate) perturbation in hTERT-HPNE cell line (Tahoe Therapeutics)

Increased expression (100):
- INHBA (inhibin subunit beta A)
- SOD2 (superoxide dismutase 2)
- SPAG9 (sperm associated antigen 9)
- GBE1 (1,4-alpha-glucan branching enzyme 1)
- FAM13A (family with sequence similarity 13 member A)
- ERO1A (endoplasmic reticulum oxidoreductase 1 alpha)
- GOLGA4 (golgin A4)
- TRIO (trio Rho guanine nucleotide exchange factor)
- KCNMA1 (potassium calcium-activated channel subfamily M alpha 1)
- FMNL2 (formin like 2)
- ARHGAP21 (Rho GTPase activating protein 21)
- FNDC3B (fibronectin type III domain containing 3B)
- ITGB1 (integrin subunit beta 1)
- ELL2 (elongation factor for RNA polymerase II 2)
- HELZ (helicase with zinc finger)
- TTC3 (tetratricopeptide repeat domain 3)
- STC1 (stanniocalcin 1)
- ZNF292 (zinc finger protein 292)
- MDM2 (MDM2 proto-oncogene)
- UBA6 (ubiquitin like modifier activating enzyme 6)
- NUP58 (nucleoporin 58)
- RBPJ (recombination signal binding protein for immunoglobulin kappa J region)
- MMAB (metabolism of cobalamin associated B)
- COPA (coat protein complex I subunit alpha)
- POTEF (POTE ankyrin domain family member F)
- ADAM9 (ADAM metallopeptidase domain 9)
- BNIP3L (BCL2 interacting protein 3 like)
- P4HB (prolyl 4-hydroxylase subunit beta)
- ATP13A3 (ATPase 13A3)
- RASA2 (RAS p21 protein activator 2)
- SEC24D (SEC24 homolog D, COPII component)
- HERC4 (HECT and RLD domain containing E3 ubiquitin protein ligase 4)
- ADAMTS6 (ADAM metallopeptidase with thrombospondin type 1 motif 6)
- SUCO (SUN domain containing ossification factor)
- USP3 (ubiquitin specific peptidase 3)
- TFPI2 (tissue factor pathway inhibitor 2)
- HNRNPU (heterogeneous nuclear ribonucleoprotein U)
- WAC (WW domain containing adaptor with coiled-coil)
- TFG (trafficking from ER to golgi regulator)
- SEC31A (SEC31 homolog A, COPII component)
- CLINT1 (clathrin interactor 1)
- PAG1 (phosphoprotein membrane anchor with glycosphingolipid microdomains 1)
- REV3L (REV3 like, DNA directed polymerase zeta catalytic subunit)
- RAB1A (RAB1A, member RAS oncogene family)
- SETD5 (SET domain containing 5)
- OGA (O-GlcNAcase)
- NAMPT (nicotinamide phosphoribosyltransferase)
- HIVEP2 (HIVEP zinc finger 2)
- GPHN (gephyrin)
- UBR5 (ubiquitin protein ligase E3 component n-recognin 5)
- HSP90B1 (heat shock protein 90 beta family member 1)
- PICALM (phosphatidylinositol binding clathrin assembly protein)
- FNIP1 (folliculin interacting protein 1)
- ZCCHC7 (zinc finger CCHC-type containing 7)
- ASAP1 (ArfGAP with SH3 domain, ankyrin repeat and PH domain 1)
- MMP12 (matrix metallopeptidase 12)
- NFKB1 (nuclear factor kappa B subunit 1)
- NBEAL1 (neurobeachin like 1)
- DSCAM (DS cell adhesion molecule)
- NKTR (natural killer cell triggering receptor)
- NBAS (NBAS subunit of NRZ tethering complex)
- AP3B1 (adaptor related protein complex 3 subunit beta 1)
- PDIA3 (protein disulfide isomerase family A member 3)
- RBM39 (RNA binding motif protein 39)
- NGLY1 (N-glycanase 1)
- ANXA5 (annexin A5)
- TMEM263 (transmembrane protein 263)
- NAV2 (neuron navigator 2)
- JARID2 (jumonji and AT-rich interaction domain containing 2)
- MMP1 (matrix metallopeptidase 1)
- NFKBIA (NFKB inhibitor alpha)
- ARIH1 (ariadne RBR E3 ubiquitin protein ligase 1)
- COG6 (component of oligomeric golgi complex 6)
- TMF1 (TATA element modulatory factor 1)
- GREM1 (gremlin 1, DAN family BMP antagonist)
- ELF2 (E74 like ETS transcription factor 2)
- CHD1 (chromodomain helicase DNA binding protein 1)
- TMEM165 (transmembrane protein 165)
- WDR43 (WD repeat domain 43)
- ITPR1 (inositol 1,4,5-trisphosphate receptor type 1)
- SRP54 (signal recognition particle 54)
- GFPT1 (glutamine--fructose-6-phosphate transaminase 1)
- CDC27 (cell division cycle 27)
- RNF145 (ring finger protein 145)
- SNX9 (sorting nexin 9)
- BIRC6 (baculoviral IAP repeat containing 6)
- SEC24A (SEC24 homolog A, COPII component)
- CDC73 (cell division cycle 73)
- UFM1 (ubiquitin fold modifier 1)
- LRRC49 (leucine rich repeat containing 49)
- ELP2 (elongator acetyltransferase complex subunit 2)
- PSMD14 (proteasome 26S subunit, non-ATPase 14)
- CRY1 (cryptochrome circadian regulator 1)
- TBC1D23 (TBC1 domain family member 23)
- WDFY1 (WD repeat and FYVE domain containing 1)
- RBMS3 (RNA binding motif single stranded interacting protein 3)
- SPARC (secreted protein acidic and cysteine rich)
- KDM3A (lysine demethylase 3A)
- PDXDC1 (pyridoxal dependent decarboxylase domain containing 1)
- ASCC3 (activating signal cointegrator 1 complex subunit 3)

Decreased expression (100):
GAPDH, COL6A3, FTL, VIM, MT2A, PRKG1, NALF1, AKAP12, TMSB10, ADGRB3, CD44, RPS19, HMGA2, RPL35A, RPLP1, SERPINE1, FRMD4A, OXR1, LGALS1, RPS6, EXT1, PDE3A, EGFR, EIF1, TIMP1,
RPLP2, MARCKS, MAP4K4, RPS13, GLIS3, COL1A2, RPL12, RPS29, ARHGAP24, RPL23, RPL35, RAI14, RPL32, RPL28, COL6A1, RPS27, TFPI, AHNAK, EGR1, RPS3, MYO10, LOC112694756, NRP1, RPL27, SASH1,
SMAD3, RPL19, PAPPA, COL5A3, IFITM3, PLOD2, RPS23, UACA, SEPTIN11, RPL7, RPL36, RRBP1, NAV1, RFX8, RPS20, RPS16, CAV1, LAMC1, ITGA11, RPL11, RPS10, RPL27A, OAZ1, S100A9, PTMA,
RPL38, HS3ST3A1, PPFIBP1, PLPP3, RPL8, RPS15, RPL13A, RPS17, RPL17-C18orf32, TPI1, COL5A1, ADAMTS12, RPS5, AGAP1, TXNIP, RAPGEF2, MAML2, LOXL2, SEC61G, RPL31, PRR16, UQCRB, KLF7, RPS21, B2M
